Organism: Homo sapiens
Source: Enrichr library L1000 Kinase and GPCR Perturbations
Set type: genes differentially expressed after knockdown, knockout, mutation or overexpression of the named gene
Resource: https://clue.io/

Up-regulated or higher (300):
AANAT, ABHD6, ACAP2, ACKR5, ADAM8, ADCY10, AFAP1, AFF2, AMBRA1, ANP32CP, ANXA2P3, API5, ARL4D, ARNT, ARSD, ASB1, ATG13, AVP, B3GALT5, BLZF1, BRAP, BRD1, BTN2A3P, C1orf50, C3orf36,
C5AR2, CABP5, CACNA1F, CACNA1G, CCDC121, CCDC82, CCL23, CCNJL, CDC42EP2, CDH20, CDH8, CDK13, CDK20, CDK5R1, CDK5RAP2, CDX2, CEP104, CHRNB4, CLCN1, CMA1, CNTN2, CNTN5, CNTNAP3B, CPLANE2, CROCC,
CRX, CRYBA2, CRYBB2P1, CSF2, DHRS12, DIDO1, DISC1, DLX4, DNAH9, DNAJC6, DNAL4, DOCK5, DRD3, DRD4, DST, EPM2A, EXTL1, FEZF2, FLJ13224, FOXC2, FOXD3, FOXO4, FSCN2, GABARAPL3, GARNL3,
GAS8-AS1, GCM2, GH2, GHRHR, GLCE, GLI1, GNB3, GNGT1, GOLGA8G, GOSR2, GP5, GPR132, GPR173, GPR25, GPR45, GPR50, GSC2, GTPBP1, GUCY1A2, GUCY2D, H2BC17, H2BC3, H3C1, H4C7, HCG4B,
HCRT, HCRTR1, HES2, HEXA-AS1, HINFP, HLA-DRB6, HNF4G, HR44, IDS, IFNA1, IFNA2, IFNA5, IFT54, IGSF9B, IL23A, IL3, INPP5B, JAK3, KCNB2, KCNE1, KCNMB3, KDSR, KLHL35, KRT19P2, KRT34,
KRT37, KXD1, LAMB4, LHCGR, LINC00474, LINC01558, LINC01587, LINC03124, LOC100130354, LOC729799, LOC730227, MAD2L1BP, MAGEC3, MAGIX, MAST2, MBL1P, MC3R, MCM3AP, MECP2, MED17, MERTK, MIF, MIP, MPL, MR1,
MTNAP1, MYL6, MYO5A, MYO7B, N4BP1, NCBP3, NCR2, NEU2, NEUROD4, NEUROG3, NME1, NMT1, NPBWR2, NPHP1, NPVF, NR5A1, NTN1, NTN3, NUFIP1, NXPE3, OMP, OPRD1, OR10H2, OR3A2, OTOF,
OXT, PAPOLB, PCDHA6, PCDHB8, PCYT1A, PCYT1B, PDC, PDCL, PDE12, PDE6A, PDE6B, PDE6C, PDE6H, PDGFB, PDX1, PDZD7, PGK2, PHF20L1, PIK3C3, PKD2L2, PLA2G2F, PLEKHH3, POGLUT1, POMC, POU3F1,
POU3F3, PPP4R2, PRCC, PRDM11, PRDM8, PRELID3A, PRLR, PRPF3, PRSS50, PRX, PSG3, PTCH2, PTGER3, PTPN9, QTRT2, R3HCC1L, RAB30, RAB9BP1, RBMXL2, RBPJL, RCVRN, RIF1, RNF216, RP2, RPL30,
RPL37, RPL7, RPL7A, RPS15, RPS18, RPS24, RPS6KB1, RRN3P1, SAA3P, SCN10A, SCNM1, SDK2, SGCD, SIGLEC8, SLC22A17, SLC25A42, SLC2A4, SLC49A3, SLC4A1AP, SLC4A5, SMAD5-AS1, SMG7-AS1, SNTG2, SP3P, SRD5A3,
ST8SIA2, STEEP1, SUGP1, SUPT7L, SYF2, TACR1, TBX1, TCP11L1, TECTA, TEX15, THPO, TLX2, TMEM144, TNFRSF4, TP53AIP1, TPT1, TRAF6, TRAV8-3, TRBC2, TRGV5, TRIM62, TRPM1, TSPAN2, URB1, USH2A,
USP5, VPS11, WBP4, WNT1, XCR1, YIPF4, YY1AP1, ZBTB6, ZFTRAF1, ZKSCAN4, ZMYM5, ZNF134, ZNF222, ZNF235, ZNF3, ZNF343, ZNF408, ZNF41, ZNF444, ZNF512B, ZNF550, ZNF557, ZNF614, ZNF79, ZZEF1

Down-regulated or lower (300):
FANCA, AKAP4, HS3ST1, MTCL2, PYGM, TRPC7, TRAIP, FAM182B, OR7C1, GDF15, KIFC1, GUCA1B, HTR1E, INCENP, RAB11FIP3, FAM76A, EP400, NOL10, GALNT1, FBXO40, CCL24, ELK4, FBXO21, FCER2, ZIC4,
GTF3C5, SCNN1G, ASF1B, PRODH2, NDUFAF5, TBCD, ATP2A2, POLQ, VAX2, BCAT2, FGF17, BIRC5, PRKAR2A, ECH1, CHMP4A, NFX1, LYPLA2P1, RECQL5, IGHA1, MAP2K2, SEMA6B, AP1G2, WSCD2, GTF2E2, FLJ21369,
ZNF24, LLPH, PTEN, NAA11, ARAP2, OXCT2, ABCB8, ATAD3A, LIMK1, IFNA6, PRICKLE3, NOP14-AS1, LOC100506469, NPAS2, FAM13C, TTC12, TEX13B, SLITRK2, DPH5, HGH1, RNF31, POU3F4, LHX1, ACRV1, ADGRE3,
ATP5F1A, KIF20B, INO80D, LOC100130331, PCDHGB5, G6PC2, HNF1A, DNAJC16, CDC25B, ABCC8, F2RL3, ADAM20, NCLN, MASP1, PRSS23, MLL4, NCAPH, NKX3-2, NLE1, H2AX, LILRB3, NFKBIB, CD8B, FAM66D, PIGO,
FOXL1, LOC440792, COTL1, SPTB, RPL5, CYCS, ATP2B3, NCAPG, SLC5A5, CEP72, KCNAB3, CDH10, SUGP2, BAIAP3, HEMK1, CHRNA2, CCHCR1, PTH2R, VPS4A, MYT1, ZNF280B, DBF4B, KCNJ14, TUBA8, GPR85,
CRYBB3, PPP3CB, GRM1, FAABTP, KIAA0087, CIT, UCP3, NEURL1, ZDHHC17, PCDHA5, NUDT18, PRKD1, NAGLU, RHOT2, RAN, CCIN, SLC19A1, CAMKK2, RHBDL1, OPRL1, WDR59, CENPF, SNTB2, TNFRSF21, SCN2B,
BUB1, ATP6V0A2, ITPK1, KAZALD1, ZNF783, CYP2A7P1, ELAC1, PAFAH1B3, HRH3, GLUD2, RNF41, FSTL4, BMP3, USP49, LDB3, CNDP2, C1orf174, LILRA1, ZFYVE16, HMMR, KRTAP5-9, VPS13A, DKFZP434A062, INPP4A, ID2B,
TAS2R4, EPB41L5, HTT, DYM, XRCC3, MADCAM1, SEC14L4, FFAR2, CCT7, CCNF, LOC100287483, MXD3, LGALS13, ATP2A1, PART1, CEP250, SMAD6, CDC25C, ABCA7, DENND4B, ANK1, SSX5, SEC14L3, IFIT5, AGFG2,
SLC24A1, DRD2, SKP1, NUBP2, KRT35, FLJ11710, VEZT, NGLY1, RABGGTA, MAPK1IP1L, ACHE, CATSPERG, ESPN, KCND2, OPRM1, FGF6, PGP, OR5I1, GTSE1, AKAP11, TSPO2, SPPL2B, NDUFB11, MCF2, KANK3,
MKI67, BICDL1, UPK3A, CEP131, TOP3A, KSR1, KRAS, ACTL7B, TMEM97, WNT8B, PREB, CDCA8, DCAF15, DPF3, TBXT, WDR62, C6orf47, PRM1, PITPNM1, CAV3, LENEP, COQ7, RABL6, TROAP, CENPM,
CDKAL1, INSL6, MATN1, FOXRED2, AMELY, SPHK2, FBP2, FUT5, CCNE1, HMGB3P1, DUS2, SLC6A11, RIT2, TTC21B, MAPK8IP3, NECAB3, STUB1, ERV3-2, TMCO1, PKMYT1, PRR34, ATG10, IARS2, TEX264, LILRA6,
GUCY1B2, JPH3, ZC3H7B, LEMD3, HNRNPR, WDCP, GPATCH4, AGPAT1, ZNF221, CRACDL, RASSF7, GRIN2C, ALX4, OCLM, ASPM, PRAMEF12, CDKL5, DDX46, IKZF2, ACTN2, LRP3, XYLB, FSHR, L2HGDH, DAG1

Gene set: RYK knockdown 96h A549
